Set: CPC002 HCC515 6H-meclofenamic acid sodium salt monohydrate-10.0
Species: Homo sapiens
Database: Enrichr library LINCS L1000 Chem Pert
Set type: genes differentially expressed after treatment with a drug or compound
Resource: https://clue.io/

Up-regulated or higher (44):
ADAMTS2, AGRN, ALDH3B1, AOAH, ATP6V1F, BHMT2, CACNA1C, CAPNS1, CCR3, CHD3, COMT, COPZ2, CPS1, DARS1, DCAF8, DLK2, DNAJB5, DSP, EID1, ELK4, EML3, ETHE1, FN1, H3C8, H4C4,
HCN2, IDH2, INPP5B, ITCH, KXD1, LILRB3, LZTS1, MROH9, MSRA, NFATC3, NR2F6, PHKG2, PLEKHH3, PNLIPRP2, PRKAR1B, SGF29, SNX6, TMEM267, ZNF468

Down-regulated or lower (54):
ALDH9A1, ALDOA, ANXA2P2, AOX1, APOE, APOOL, ASPN, ATP5PF, ATXN2L, BEX4, BRD3OS, CCDC30, CCL5, CCNI, CCR1, CELSR2, CETN1, CLCNKB, CLEC1B, COPS7B, COPS8, CRKL, DPYSL4, EHMT1, GAPDH,
GFAP, GINS3, GNL3L, HDC, ITCH, KCTD12, KIF17, KLHL26, KRAS, KRIT1, LAMB4, LCK, LMX1B, LSM14A, MAPK1IP1L, MAPKAP1, MARS1, NFKBIB, NPR1, PIGF, PTPRC, RAD50, RBPMS, SEC23A, SNX4,
TCP10L, TRAM2, XPNPEP2, ZKSCAN5
